OTS514_SW 1271
Homo sapiens, Harmonizome dataset Tahoe Therapeutics Tahoe 100M Perturbation Atlas

OTS514 perturbation in SW 1271 cell line (Tahoe Therapeutics)

Set type: drug perturbation
Association: gene-drug perturbation associations by differential expression of gene following drug perturbation
Measurement: gene expression by RNA-seq

Increased expression (100):
- INTS6 (integrator complex subunit 6)
- SMYD3 (SET and MYND domain containing 3)
- ARL15 (ARF like GTPase 15)
- SMAD3 (SMAD family member 3)
- ARIH1 (ariadne RBR E3 ubiquitin protein ligase 1)
- NFAT5 (nuclear factor of activated T cells 5)
- ZSWIM6 (zinc finger SWIM-type containing 6)
- PICALM (phosphatidylinositol binding clathrin assembly protein)
- HIVEP2 (HIVEP zinc finger 2)
- ELOF1 (elongation factor 1)
- NUFIP2 (nuclear FMR1 interacting protein 2)
- PRKCA (protein kinase C alpha)
- NFE2L2 (NFE2 like bZIP transcription factor 2)
- EEF2 (eukaryotic translation elongation factor 2)
- ABL2 (ABL proto-oncogene 2, non-receptor tyrosine kinase)
- ANKRD28 (ankyrin repeat domain 28)
- SEMA3C (semaphorin 3C)
- RNASEH2A (ribonuclease H2 subunit A)
- SPTAN1 (spectrin alpha, non-erythrocytic 1)
- GLS2 (glutaminase 2)
- EEF1G (eukaryotic translation elongation factor 1 gamma)
- ATP1B3 (ATPase Na+/K+ transporting subunit beta 3)
- ZFAND3 (zinc finger AN1-type containing 3)
- PCNX4 (pecanex 4)
- CCNL1 (cyclin L1)
- CRIM1 (cysteine rich transmembrane BMP regulator 1)
- NUP98 (nucleoporin 98 and 96 precursor)
- FLNA (filamin A)
- SOD2 (superoxide dismutase 2)
- ITCH (itchy E3 ubiquitin protein ligase)
- ASAP2 (ArfGAP with SH3 domain, ankyrin repeat and PH domain 2)
- ITPR3 (inositol 1,4,5-trisphosphate receptor type 3)
- TTC19 (tetratricopeptide repeat domain 19)
- TRIO (trio Rho guanine nucleotide exchange factor)
- SLC6A6 (solute carrier family 6 member 6)
- SAMD4A (sterile alpha motif domain containing 4A)
- APLP2 (amyloid beta precursor like protein 2)
- HP1BP3 (heterochromatin protein 1 binding protein 3)
- TMCC1 (transmembrane and coiled-coil domain family 1)
- SLC12A2 (solute carrier family 12 member 2)
- SCGB2B2 (secretoglobin family 2B member 2)
- OXSR1 (oxidative stress responsive kinase 1)
- PKM (pyruvate kinase M1/2)
- FOSL1 (FOS like 1, AP-1 transcription factor subunit)
- NUP153 (nucleoporin 153)
- NR4A2 (nuclear receptor subfamily 4 group A member 2)
- TOM1L2 (target of myb1 like 2 membrane trafficking protein)
- AEBP2 (AE binding protein 2)
- RORA (RAR related orphan receptor A)
- UBE2H (ubiquitin conjugating enzyme E2 H)
- TIPARP (TCDD inducible poly(ADP-ribose) polymerase)
- SLC4A7 (solute carrier family 4 member 7)
- ACAP2 (ArfGAP with coiled-coil, ankyrin repeat and PH domains 2)
- PPP6R3 (protein phosphatase 6 regulatory subunit 3)
- OGT (O-linked N-acetylglucosamine (GlcNAc) transferase)
- CELF1 (CUGBP Elav-like family member 1)
- GPBP1 (GC-rich promoter binding protein 1)
- DENND4A (DENN domain containing 4A)
- ITPR1 (inositol 1,4,5-trisphosphate receptor type 1)
- HSP90AA1 (heat shock protein 90 alpha family class A member 1)
- PALM2AKAP2 (PALM2 and AKAP2 fusion)
- DENND5A (DENN domain containing 5A)
- SYNGAP1 (synaptic Ras GTPase activating protein 1)
- SELENOI (selenoprotein I)
- MDGA2 (MAM domain containing glycosylphosphatidylinositol anchor 2)
- TIAM1 (TIAM Rac1 associated GEF 1)
- BICD1 (BICD cargo adaptor 1)
- SHB (SH2 domain containing adaptor protein B)
- YWHAG (tyrosine 3-monooxygenase/tryptophan 5-monooxygenase activation protein gamma)
- CDK6 (cyclin dependent kinase 6)
- SIK2 (salt inducible kinase 2)
- STARD13 (StAR related lipid transfer domain containing 13)
- UST (uronyl 2-sulfotransferase)
- FOXN3 (forkhead box N3)
- LOC102724023 (glutamine amidotransferase class 1 domain containing 3B)
- KLF10 (KLF transcription factor 10)
- DCAF6 (DDB1 and CUL4 associated factor 6)
- PLD3 (phospholipase D family member 3)
- SLC41A2 (solute carrier family 41 member 2)
- RALY (RALY heterogeneous nuclear ribonucleoprotein)
- P4HB (prolyl 4-hydroxylase subunit beta)
- RUNX1 (RUNX family transcription factor 1)
- TM9SF4 (transmembrane 9 superfamily member 4)
- ARL17B (ARF like GTPase 17B)
- NCEH1 (neutral cholesterol ester hydrolase 1)
- MAP2K3 (mitogen-activated protein kinase kinase 3)
- PDSS2 (decaprenyl diphosphate synthase subunit 2)
- RERE (arginine-glutamic acid dipeptide repeats)
- KIF1B (kinesin family member 1B)
- GPHN (gephyrin)
- SF1 (splicing factor 1)
- CYSTM1 (cysteine rich transmembrane module containing 1)
- CPLANE1 (ciliogenesis and planar polarity effector complex subunit 1)
- BCAR3 (BCAR3 adaptor protein, NSP family member)
- GSK3B (glycogen synthase kinase 3 beta)
- MCU (mitochondrial calcium uniporter)
- FBXO38 (F-box protein 38)
- MBNL1 (muscleblind like splicing regulator 1)
- CHCHD3 (coiled-coil-helix-coiled-coil-helix domain containing 3)
- TBC1D5 (TBC1 domain family member 5)

Decreased expression (100):
- VIM (vimentin)
- TMSB10 (thymosin beta 10)
- GAPDH (glyceraldehyde-3-phosphate dehydrogenase)
- ZC3HAV1 (zinc finger CCCH-type containing, antiviral 1)
- PTMA (prothymosin alpha)
- LRRFIP1 (LRR binding FLII interacting protein 1)
- CALM1 (calmodulin 1)
- IGFBP3 (insulin like growth factor binding protein 3)
- TPT1 (tumor protein, translationally-controlled 1)
- THSD4 (thrombospondin type 1 domain containing 4)
- ERRFI1 (ERBB receptor feedback inhibitor 1)
- ITGB1 (integrin subunit beta 1)
- DST (dystonin)
- ITGA2 (integrin subunit alpha 2)
- AKAP12 (A-kinase anchoring protein 12)
- ZBTB20 (zinc finger and BTB domain containing 20)
- MACF1 (microtubule actin crosslinking factor 1)
- ELL2 (elongation factor for RNA polymerase II 2)
- ANGPTL4 (angiopoietin like 4)
- DNER (delta/notch like EGF repeat containing)
- SERPINE2 (serpin family E member 2)
- PLOD2 (procollagen-lysine,2-oxoglutarate 5-dioxygenase 2)
- AHNAK (AHNAK nucleoprotein)
- BTG1 (BTG anti-proliferation factor 1)
- MAPKAP1 (MAPK associated protein 1)
- MT2A (metallothionein 2A)
- HSPA5 (heat shock protein family A (Hsp70) member 5)
- HILPDA (hypoxia inducible lipid droplet associated)
- TPM4 (tropomyosin 4)
- PNRC1 (proline rich nuclear receptor coactivator 1)
- SEMA3A (semaphorin 3A)
- NAV2 (neuron navigator 2)
- SDC4 (syndecan 4)
- GBE1 (1,4-alpha-glucan branching enzyme 1)
- ZMYND8 (zinc finger MYND-type containing 8)
- RIGI (RNA sensor RIG-I)
- RBM39 (RNA binding motif protein 39)
- SRGAP1 (SLIT-ROBO Rho GTPase activating protein 1)
- FNDC3A (fibronectin type III domain containing 3A)
- SLC25A37 (solute carrier family 25 member 37)
- UACA (uveal autoantigen with coiled-coil domains and ankyrin repeats)
- SIPA1L3 (signal induced proliferation associated 1 like 3)
- RPLP1 (ribosomal protein lateral stalk subunit P1)
- AP3B1 (adaptor related protein complex 3 subunit beta 1)
- DERA (deoxyribose-phosphate aldolase)
- ANKRD11 (ankyrin repeat domain 11)
- NGLY1 (N-glycanase 1)
- ERC2 (ELKS/RAB6-interacting/CAST family member 2)
- RPL12 (ribosomal protein L12)
- CNOT2 (CCR4-NOT transcription complex subunit 2)
- SEPTIN7 (septin 7)
- HSP90AB1 (heat shock protein 90 alpha family class B member 1)
- IER3 (immediate early response 3)
- EIF1 (eukaryotic translation initiation factor 1)
- RSRC2 (arginine and serine rich coiled-coil 2)
- ERBIN (erbb2 interacting protein)
- SBF2 (SET binding factor 2)
- CEP170 (centrosomal protein 170)
- FMN1 (formin 1)
- TAF15 (TATA-box binding protein associated factor 15)
- HLA-C (major histocompatibility complex, class I, C)
- FER (FER tyrosine kinase)
- MAP4 (microtubule associated protein 4)
- AFF4 (ALF transcription elongation factor 4)
- CTNND1 (catenin delta 1)
- KIF5B (kinesin family member 5B)
- ARPC2 (actin related protein 2/3 complex subunit 2)
- RIN2 (Ras and Rab interactor 2)
- IMMP2L (inner mitochondrial membrane peptidase subunit 2)
- TANC2 (tetratricopeptide repeat, ankyrin repeat and coiled-coil containing 2)
- NT5E (5'-nucleotidase ecto)
- CTNNA1 (catenin alpha 1)
- NUCKS1 (nuclear casein kinase and cyclin dependent kinase substrate 1)
- LMO7 (LIM domain 7)
- SVIL (supervillin)
- KPNB1 (karyopherin subunit beta 1)
- KTN1 (kinectin 1)
- RAD51B (RAD51 paralog B)
- GPC6 (glypican 6)
- SYNE2 (spectrin repeat containing nuclear envelope protein 2)
- UBB (ubiquitin B)
- XRN1 (5'-3' exoribonuclease 1)
- RPL26 (ribosomal protein L26)
- CD44 (CD44 molecule (IN blood group))
- SPAG9 (sperm associated antigen 9)
- DDX17 (DEAD-box helicase 17)
- CALM2 (calmodulin 2)
- KLF6 (KLF transcription factor 6)
- BIRC3 (baculoviral IAP repeat containing 3)
- ASPH (aspartate beta-hydroxylase)
- ANKIB1 (ankyrin repeat and IBR domain containing 1)
- FLNB (filamin B)
- LMAN1 (lectin, mannose binding 1)
- BASP1 (brain abundant membrane attached signal protein 1)
- CD55 (CD55 molecule (Cromer blood group))
- USP3 (ubiquitin specific peptidase 3)
- MAP3K5 (mitogen-activated protein kinase kinase kinase 5)
- SF3B2 (splicing factor 3b subunit 2)
- TOP2A (DNA topoisomerase II alpha)
- RB1CC1 (RB1 inducible coiled-coil 1)
